# TBXA2R knockdown 96h A375

Organism: Homo sapiens
Source: Enrichr library L1000 Kinase and GPCR Perturbations
Set type: genes differentially expressed after knockdown, knockout, mutation or overexpression of the named gene
Resource: https://clue.io/

Up-regulated or higher (300):
ADRA2B, LOXL2, NFKB2, CPLX2, ZNF345, METTL2B, LOC100130331, DNAJC24, GLRA1, IL25, MST1L, ZNF639, BPESC1, FOXD2, TBC1D29P, LOC100287387, TGFA, CYP2U1, PTPN9, IL5, SLC24A1, AVPR1A, ECE2, GAS8-AS1, MC2R,
CFAP43, RRP1B, CCT8L2, ABCC9, AMH, IQCH, RAE1, OR10H2, LSM14A, OTOF, OR7E19P, AVPR2, ALX3, IL9R, FOXB1, IL10, TRD, ANKRD26, HGFAC, INSR, ID2, FAM120A, SLC19A4P, PDE6B, LOC100093698,
F11, WDR33, AAGAB, SMG7-AS1, ZFP37, KLHL18, PCDHB8, MTOR, RRH, CTAGE11P, PKNOX1, ZNF362, CA7, PTPN1, RNF17, GRIK3, CCDC82, MCM3AP, RPL23A, ZNF771, PDGFB, NEUROD2, EFNA2, ZCCHC4, CACNA1C,
KCNE1, NIPAL3, EXOG, GABRQ, SSB, ANP32CP, EXOC6B, CCR8, IL3, MC5R, EPS15L1, PACS1, MATN1, TNFRSF9, CEP135, CDH9, MTERF4, RPLP1, AGTR2, EML3, VIPR2, VENTXP1, TXNRD1, KCNC1, LIM2,
CDADC1, GNAT1, HNRNPA3P1, MAPKAPK2, BTN2A1, MLNR, CRX, NDUFAF5, GRM1, ACAA1, TNPO2, PVT1, GPR12, APIP, BMP3, RSU1, ZNF556, CSF2, TPT1, BMP15, RPS23, MCF2L-AS1, TEX15, GPER1, CEP290,
URB1, GIPR, TRPM8, CRYBB2P1, KLF17P1, FAM90A1, APOBR, JAK3, PCDHGB6, CARD10, GJA9, INSL5, ENTPD2, TNFSF14, SH3BP2, CHRNA6, KCNA2, DRAP1, APBA1, DLG4, PCDHGC3, NGF, SLC25A17, MAP2K7, CLSPN,
ID2B, GPR157, RS1, CDK5R1, KLHL35, PLEKHG3, PVR, DCAF13, RPL9, STIMATE, CCR4, ARMCX4, BICDL1, IFNAR1, ANKMY1, TRPM6, TRAF3, SLC9A8, HTR3B, FOXE3, PCDHGB5, SCRN1, FAM204A, RAPGEF3, C13ORF41,
SPINT3, NEUROG3, RNLS, ICAM5, PAFAH1B1, KISS1, LUC7L2, FCGR1A, MERTK, HUNK, PPIL6, SYT12, ACR, MYO3A, SLC5A4, OR1A2, SAA3P, PDE1C, MAPK8IP2, OTOR, FFAR3, MAK, ACKR2, NOP14, HSF2BP,
RPS20, ZFR, BCL2, GOLGA8G, ZNF197, MAU2, EMX1, PRPS1L1, ZBP1, ADAM30, C16orf95, H3C12, CNTNAP3B, HOXB3, TACR1, GPR45, MIP, PSMD1, MSI1, TNIP2, SLITRK2, BRSK2, CEP104, SLC34A1, GUCY2F,
TMEM8B, OR6A2, BCAP29, RGS12, KIF24, CFLAR, PARP3, SYN3, OR11A1, PRDM10, CFAP46, SHANK1, RHEB, RPL39, LINC00474, SLC12A4, PHF2, GABARAPL3, HTR6, OR2W1, B3GALT5, KCNA1, ZNF839, RGS7, MAPK4,
SLC49A3, RBM25, ZNF614, SNTB2, CRACDL, OR1F2P, ZNF343, DGCR6L, PCDHGA11, ZNF221, MKRN3, PDHX, IL1RAPL1, ZNF132, PCGF3, FMO6P, PRKCE, SEC63, PSMD9, MOGAT2, ADGRF1, H4C7, ST7L, LCAT, ZNF764,
PTPRA, TDRKH, NPDC1, SARDH, SLC22A13, ASIC2, RPS24, LOC100131825, RAB11B, PRKG1, FRMD4B, PROZ, SLC25A42, KDM2A, OR2B2, TIMM17A, ELAC1, PDCD5, MTMR8, POLRMT, SPIN2A, TMA16, F2RL3, HABP4, PCDHA6

Down-regulated or lower (300):
AARS1, ABCG4, ACADL, ACRV1, ACTB, ACTG1, ADAM22, ADAM5, ADAMTS13, ADAMTS8, AGRP, AKAP4, ALOXE3, ALPI, ALX4, AMELX, ARHGAP1, ARNT, ARR3, ASMT, ATF6B, ATF7IP, ATXN3, AURKC, AVPR1B,
AZGP1P1, B3GALT4, BFSP2, BTC, BTNL2, CACNA1S, CAPN10, CATSPERZ, CBL, CCDC22, CCDC85B, CDC14A, CDH20, CDK13, CGGBP1, CHRNE, CLCN6, CNGB3, COG4, CREB3L1, CREG1, CRYBA4, CRYBG2, CWF19L1, CYB561,
CYP2C18, CYP2R1, CYP3A43, CYSLTR1, DALRD3, DCAF11, DCAKD, DDX28, DELEC1, DIPK2B, DOCK6, DRD2, DRD3, DSCAM, DUS2, DYM, ECH1, EDA2R, EDC4, EEF1G, EFR3B, EIF3F, EIF3L, EIF4EBP2, ELK1,
ELP6, EP400, EXOC3, EXOSC4, FAM182B, FAM66D, FAM76A, FCER2, FGF22, FGF6, FKBPL, FOXH1, FSHR, FSTL4, GAB1, GABARAP, GALK1, GALR3, GAN, GBA1LP, GCM1, GEMIN7, GGA3, GH2, GLP2R,
GMPPB, GP6, GPC1, GRIA4, GSTT4, HDAC6, HEXA-AS1, HEYL, HFE, HIGD1B, HLA-DOA, HOXC13, HPS6, HSD17B10, HTR1D, HUWE1, IGHG1, IL17RC, IL22RA1, INO80B, INPP1, INPP5B, IP6K1, IRGC, IRS4,
IST1, KAZALD1, KCNC3, KCTD2, KDELR2, KDM4A, KLF8, LAMA1, LIMD1, LINC01711, LMTK2, LOC100129648, LOC100505870, LOC400084, LOC57399, LPAL2, LRAT, LRCH1, LRCH4, LRRC14, LRRC37BP1, LSM5, LYZL6, MADD, MBL1P,
MBNL1, MDM2, MED14, MED8, MGAT5, MIF, MSX2, MTNR1B, MYCN, MYL7, NCOR2, NCR2, NEUROD4, NFRKB, NKX2-1, NLRX1, NMRK2, NOS1, NR6A1, NSD1, NUCB2, NUDT18, NUP214, NUP85, OGFOD2,
ONECUT1, OPN1SW, OR1D2, P2RX2, PAX1, PCDHA5, PCDHB1, PDE7B, PEX16, PEX6, PIK3C2G, PIK3R4, PIWIL2, PLA2G3, PLD1, POLB, POM121L9P, POU6F1, PPIE, PRAMEF11, PRDM11, PRKAG2, PRM2, PROS1, PSORS1C1,
PTCH2, PTGER1, PTPN21, PUS7L, RAB27B, RAB30, RAB3GAP2, RASSF8, RDH8, REPS1, RGR, RIN3, RNH1, ROR1, RORB, RPAIN, RPL13A, RPL19, RPL3, RPL32, RPL35A, RPL7, RPS13, RPS15A, RPS16,
RPS2, RPS25, RPS2P45, RPS6, RRAGA, RUNX2, S1PR2, SEC24D, SENP2, SETDB1, SKIC2, SLC13A4, SLC15A1, SLC2A8, SLC39A9, SLC66A3, SLC6A16, SMAD9, SMPD2, SNF8, SNX29P2, SOX4, SP4, SPART, SPRED2,
SSTR1, ST8SIA2, SUPT20H, SUV39H1, SZT2, TADA2A, TAF6L, TAPT1, TAS2R3, TAS2R4, TAT, TBX19, TBXA2R, TBXT, TCN2, TCP10L, TEDAR, TFEB, THRB, THTPA, TIMELESS, TMEM53, TMSB4Y, TNFRSF14, TOLLIP,
TOP3A, TPT1P8, TSR2, TSSK2, TUB, UBB, UBE2D4, UFM1, USH2A, USP2, USP22, UTY, VAMP4, VPS11, VSTM4, YIPF2, ZBED1, ZBTB7C, ZCWPW1, ZFR2, ZNF280B, ZNF324B, ZNF471, ZNF710, ZNF79
